AE-90-RS19_1uM
Homo sapiens, Harmonizome dataset NIBR DRUG-seq U2OS MoA Box Gene Expression Profiles

Dose=1uM, Pasireotide, Somatostatin SRIF1B (sst5) inhibitor targeting SSTR3, SSTR5 (Novartis, 9941444)

Link: https://pubchem.ncbi.nlm.nih.gov/compound/9941444
Set type: drug perturbation
Association: gene-drug perturbation associations by differential expression of gene following drug perturbation
Measurement: gene expression by RNA-seq

Increased expression (1):
- MYL6 (myosin light chain 6)

Decreased expression (4):
- SDC4 (syndecan 4)
- MRPL54 (mitochondrial ribosomal protein L54)
- ZER1 (zyg-11 related cell cycle regulator)
- NDUFB7 (NADH:ubiquinone oxidoreductase subunit B7)
